BRD-K49721311
Homo sapiens, Harmonizome dataset LINCS L1000 CMAP Chemical Perturbation Consensus Signatures

Set type: small molecule perturbation
Association: gene-small molecule associations by differential expression of gene following small molecule perturbation
Measurement: gene expression by L1000 assay

Increased expression (280):
SF3A1 MBTPS1 ARHGAP1 TPR TMEM109 TRIP12 TGOLN2 SETD1B UBR4 IGF2R YLPM1 TXLNA ZC3H11A ZC3HAV1 FAM20B SRPRA CCNI EPRS1 EP400 ABCF1 HNRNPU PCBP1 ZNF638 PABPC1 PLXNA1
HERC1 TAPBP PRRC2C UBA1 ZNF318 PABPC4 ADD2 PARP1 SEC16A ZBTB40 PITRM1 C2orf68 TRIM44 SLTM GOLGA3 TMEM131 AACS NCOA6 TAP1 SLAMF1 AFF1 KDM6A RIPOR2 SEC14L1 TOB2
FNBP4 ARHGEF2 SMC1A DNAJC13 SRSF4 SRPK1 TPP1 COL14A1 ZFYVE26 ECPAS FAM193A ELMO1 RERE PHIP SEC31A SSRP1 HSP90AB1 CREBBP ESYT1 EXOC2 KAT7 PPFIA1 USP12P1 CLASRP MDC1
PLOD3 PZP HCFC1 RSF1 SMARCA2 TP53BP1 RBM10 TIMELESS ERCC5 LAMP1 WNK1 HIVEP1 PDHA1 GPR107 PLAGL2 SMC3 CTC1 ADD1 SECISBP2L BPTF PDGFRB HNRNPM KLHL3 AARS1 DHX9
PHLPP1 MBD1 FSCN1 ZXDC GLI3 GLDC LRP4 RNF44 VPS52 PLAA RANBP2 RNF4 SYNE3 BTN3A2 BLTP1 NCOR1 CNOT1 SLC36A1 IQGAP1 HUWE1 FOXO4 RALBP1 SIK3 SP2 KIF13B
PIK3CD USP9X TRIM26 KIFBP ZNF257 DHX16 YY1AP1 DYNC1H1 MAN2B2 DDX5 TRIM24 NSD2 ARHGEF12 GBF1 BAG6 TRIB1 WAPL RPA1 XBP1 SON CDK2 HK1 DROSHA CAMSAP1 MED12
GCN1 PIGG ANKRD55 FLOT1 MXRA5 VCP PIK3R4 COL6A1 GBP2 CASC3 POU2AF1 GPATCH8 MSL3 EDRF1 HTATSF1 PRPF8 DPP3 SLC39A8 PHF8 RPAP1 FOCAD GALNT10 SNRNP200 PHKB ARAF
RBM23 MED13L SELP OTUD4 KHDRBS1 BBS1 WDR44 GIGYF2 CBX5 STAT5A SEMA4D SEC63 HARS2 MAN2A1 TNS3 NASP ANKS1A SRRM2 SQSTM1 RREB1 CHERP RAPGEF2 ITSN2 ADAR JAK1
BHLHE40 GABRB3 NXF1 MARK3 SLC20A1 NBR1 ARCN1 KDM5C MYO9A TFF3 HNRNPA2B1 NID2 DENND4A JARID2 DIAPH3 PPWD1 B4GALT3 APC NCOR2 WWP2 TSC1 XPC FLII MTOR ZNF695
RPL4 ST3GAL1 NPHP4 DOCK9 TNPO3 MYO1D LRAT MYO10 TENM4 PPRC1 KCNMB3 PABPC3 PKD1P1 SCAMP3 KDM2A PER3 DAZL NPIPA1 HLA-B UPF3B DDX17 C2CD3 CLCN6 SPTA1 JADE1
LRRC8B CHD7 POGK CKAP5 GRB10 ZMIZ1 TSBP1 VCL ITGB5 ITPR3 EGFL6 BTAF1 PRKX TTC28 ZNF609 ZNF672 MAP3K4 DDB1 AUTS2 HSPA1L EIF4H KIF2A CTSL NT5E SELENBP1
MACF1 C9orf78 AGO1 IGHMBP2 SUSD6

Decreased expression (255):
PEPD, PPP4C, PYCR3, ADRA2B, MRPS11, EMC9, HEMK1, SDHAF1, OSGEPL1, KLK15, ZNF576, H1-3, TIMM10, SPTB, LSM4, CD300A, BCAP29, KRT33A, CAMK1, ANKRD2, RASGRP2, PHKG1, PSPN, RFC2, SIVA1,
CRYBB2, SPEG, LIN7B, GET3, BCL7C, SCN2A, TIPRL, NDUFA7, FBXO40, COX6A2, ACOT8, CEND1, SNN, TRPM8, ATP5PO, LST1, SPIDR, SLC27A5, RNF141, GTPBP8, MYCNOS, TSLIG2, GUK1, MYBPC3, TYROBP,
ERH, RAB31, ELP6, GAMT, GPX1, CBY1, ELAC1, CSRNP3, NDUFA9, NDUFB8, CENPX, ABO, GID8, GFER, ZNF771, ELP5, RBFOX1, MOSPD3, MYBPC1, CYC1, SREK1IP1, ASNSD1, CD79B, PAX3, CD52,
LYL1, POLR2J2, NABP2, RWDD2B, MCAT, CCDC85B, IFT52, BNIP1, TEAD1, LYRM9, RAB40C, MRPL12, SNCB, TEX13B, H2AC18, NXT1, FBXL8, NSL1, POU3F2, PSMA6, TAGLN, PGM5, H1-1, NDUFB7, ZNF669,
UQCR11, ITGAE, ATG12, CBX8, GFUS, MRTO4, HOXA6, MRPL58, KRR1, ATP2B3, PRR34, FGF6, TUSC2, H2AC14, DNAJC15, EMC8, AKIP1, MRAS, DGCR6L, ZMAT5, DSCC1, NKX2-8, C12orf43, UEVLD, AP3S1,
FAABTP, COPE, G0S2, KLF5, ASIP, RFX2, PAM16, PITX3, TEDC2, APOC2, RPL26L1, NIP7, H2AC13, B4GALT7, BAD, ADGRF1, FNDC4, UBA3, AP4M1, BET1L, RMDN1, PKD2L1, GCAT, TXN2, CREB3,
DIO2, DYRK4, ILK, LSM7, LGALS1, SPATS2, OPRL1, ANGPT4, TRMU, PLEKHO1, MXRA7, TERT, BCAS4, ARHGDIG, B9D1, DES, NOL12, RRP7A, TARBP2, RAD51B, LSM12, ONECUT1, MT3, S1PR4, BARX2,
DEF8, NCS1, FAM76A, KLHL1, PIAS2, MRPL40, POP4, NUP37, SLC50A1, GATC, GEMIN6, TIMM17A, RPP14, SASH3, C19orf53, WNT8B, SNX17, RAD51D, GPR135, POLE3, SULT4A1, NUBPL, CYP3A5, GINS1, ABHD8,
UBE2NL, CCK, LHX5, PRDM12, DBH, SDHAF3, MRPL34, HUS1, FABP6, VIPR2, XPNPEP3, UQCR10, GPS1, THUMPD2, HAAO, SH3TC1, NDUFAB1, MRPL52, OSGEP, EMC6, GINS4, GUSBP3, BOLA1, KLHDC3, NUBP2,
SLC25A11, GRTP1, DCXR, ATXN7L1, JMJD4, TOLLIP, SSX2IP, MRPL35, HS1BP3, ATP5F1E, SOSTDC1, CPVL, MTF2, MIS18A, ANTKMT, CA5A, HS6ST1, SLC6A11, CCNC, MRPS12, COX5B, ERI3, BORCS8, SMARCD3, TIMM8B,
SSNA1, MRPS18A, GNAO1, MRPL57, ETV3
